Organism: Rattus norvegicus
Source: Enrichr library DrugMatrix
Set type: genes differentially expressed in rat or human cells and tissues after a compound
Resource: https://ntp.niehs.nih.gov/drugmatrix/

Up-regulated or higher (249):
Canx, C13h1orf115, Tmem97, Sub1, Sdf2l1, Ccl2, Hmox1, Rps7-ps20, Rcl1, Acox1, Tmem147, Hp, Acaa1b, Shfl, Tmem38b, Serp1, Secisbp2l, Clpx, Cox5a, Spcs3, Stap2, Fads1, Smim14, Akr7a3, Atp6v1c1,
Trir, Bax, Asgr1, Gstt3, Cxcl10, Nipsnap1, Gsap, Asns, Psat1, Rad23b, Vps29, Enpp3, Pdia4, Pck1, Unc93b1, Sephs2, Klf15, Cnn3, Rbp1, Plin3, Gsta2, Psenen, Fgfr2, Grhpr, Fetub,
Rps20, Pbld1, Isyna1, Lcat, Ube2l6, Ctsc, Ldhd, Cebpd, Slc25a10, Idi1, Glmp, Gstp1, G0s2, Atp6v1f, Mvd, Tgoln2, Atp6v0b, Ccl20, Herpud1, Psmb10, Lamtor3, Serping1, Psme1, Trappc2l, Comt,
Gcgr, Psmb9, C4bpa, Hsd3b7, Gpnmb, Dclre1a, Tecpr1, Pacc1, Hacd2, Gc, Kcna2, Orm1, Kpna3, Cx3cl1, Cd302, Fbxo6, C3, Cdc50a, Uso1, Kmo, Atp6ap2, Irf1, Ninj1, Tmem150a, Aox1,
Rab5if, Rps19, Vdac2, Cpb2, Nit1, Yars1, Stk10, Cisd3, Tmem256, Tpp1, Tprg1l, Chpt1, Tmed9, Jtb, Dstn, Mat1a, Mbl1, Fh, Ypel3, Acsl1, Hacl1, Cyp1a1, Pfdn2, Fth1, Psme2,
Smpd1, Pde4b, P2ry2, Cfi, Bzw1, Cd63, Manf, Fkbp11, Pnpla2, RGD1565157, Hprt1, Fuca1, Prp2, Echs1, Ca2, Psma5, Akr1c14, Tsku, Arl8b, Tmbim6, Cd14, Mrps35, Ctsd, Nudt4, Alb,
Hexa, Plpp3, G6pd, Cstb, Irak1, Uap1l1, Ctsl, Rps11, Degs1, Sars1, Cyb5b, Flna, Cyp3a23-3a1, Azgp1, Npc2, Commd5, Dnajc3, Tmem176a, Clu, Slc39a4, A2m, Cyb5a, Cib1, Rassf4, Rpl10,
Depp1, Ubxn6, Slc3a2, Cdh17, Hif1a, Cxcl1, Sat2, Dgat2, Creld2, Psma6, Mgmt, Sod2, Lamtor1, Nqo1, Dhrs3, Nherf1, Cisd1, Creg1, Selenof, Casp7, Wbp2, Ube2b, RGD1564906, Dohh, Nptn,
Aldoc, Cyp51, Tars1, Slc48a1, Sar1b, Cyp2c6, Psma2, Bckdhb, Acy1, Cp, Nr0b2, Ephx2, Xkr8, Vegfb, Fmo5, Fgb, Gda, Ehd1, Mknk1, Rbm3, Lbp, Iah1, Rnf128, Gclm, C9,
C4bpb, Bri3, Slpi, Adh1c, Pdia3, Ap1ar, Ttn, Rnasek, P4hb, Sumo3, Rnase4, Macir, LOC100910973, Grn, Use1, Chac1, Serpina3n, Ephx1, Ugdh, Lcp1, Clta, Hspa5, Dpp7, Gch1

Down-regulated or lower (351):
Acaa2 Acadl Acsl4 Acta1 Adm Adora3 Adss2 Adtrp Agrn Akr1a1 Aldh3a2 Ankrd13c Anp32a Anp32e Anpep Anxa5 Ap3m1 Apcs Apoa1 Apoa2 Apoc1 Arf4 Arl6 Arl6ip5 Atosb
Atp5mc2 Atp5mc3 Atp5pb Atp5po Avpr1a Babam2 Bag3 Banf1 Bmp1 Btbd2 Btf3 Btg2 C1h11orf58 C2 Ca3 Cacul1 Calm2 Carhsp1 Cav1 Cavin3 Ccdc47 Ccn2 Ccng1 Cd1d1 Cdc42
Cdh1 Cdipt Cdr2 Cdv3l1 Cfl1 Churc1 Ciapin1 Cideb Cldn3 Cmpk1 Cnih4 Cnppd1 Coa5 Col18a1 Col4a1 Cope Cops9 Cr1l Cryab Ctnnal1 Cxcl16 Cxcl9 Cycs Cyp1a2 Cyp26b1
Cyp2c11 Dars1 Dcakd Ddx24 Ddx42 Dhrs1 Diaph1 Dio3 Dlc1 Dnajc15 Dnpep Dot1l Dpp4 Dram2 Dsp Dus1l Dusp3 Dync1i2 Dync1li2 Dynll1 Dynlt3 Ebpl Eef1b2 Egln1 Eif4e2
Eif4g2 Emc10 Ethe1 Fabp1 Fads3 Fam107b Fam32a Fam98a Fbxo7 Fkbp1a Gadd45a Gamt Gbe1 Gclc Gdi2 Gldc Glod5 Gnai1 Gnb1 Gstm1 Hadhb Havcr1 Hcfc1r1 Hikeshi Hmga2
Hmgn1 Hmgn3 Hnrnpa1 Hnrnpk Hnrnpm Hrg Hsbp1 Hspa8 Hspb8 Htra1 Ibsp Iftap Ilk Immt Inhbe Ipo7 Irf7 Itih3 Itm2c Jun Kank1 Klc1 Klf6 Pnp Lcn2
Ldha Ldhal1 Lgals3 LOC100125365 LOC120101643 LOC685548 Lsr Lurap1l Lyplal1 Mal2 Manba Maob Map2k1 Map2k5 Marcksl1 Mat2b Mdh2 Med25 Mfge8 Mgat1 Mgat4b Micos10 Mif Mkln1 Mrfap1
Mrpl15 Mrpl17 Mrpl28 Mrps24 Mrps33 Mrps5 Mtmr11 Mtpn Myadm Myh9 Nap1l4 Ndufa5 Ndufb10 Ndufb11 Nedd4 Nedd8 Nek7 Nfe2l2 Nipsnap3a Nlgn2 Nme3 Nnt Npm1 Nptxr Nrep
Nsdhl Nsun2 Odc1 Osbp Osbpl9 Ostf1 Pabir1 Pah Palm2akap2 Pdcd6ip Pdlim1 Pdlim5 Pecr Pfdn1 Pgam1 Pgk1 Pigr Pkdcc Pkp2 Plat Plcg1 Plpp2 Pmpca Pon1 Popdc2
Ppa1 Ppdpf Ppfibp1 Ppp1cc Ppp1r14a Ppp2ca Ppp2cb Prdx1 Prdx2 Prdx4 Prelid1 Proc Prodh2 Prps1 Psma1 Psma4 Psmb3 Psmb7 Psmc1 Psmc2 Psmc4 Psmd3 Psmd5 Psme4 Ptgr1
Ptrh2 Pttg1ip Puf60 Rab11fip5 Rack1 Rarres2 Rbbp7 Reln Resf1 Rexo2 RGD1309362 RGD1563521 Rhoc Rpl10a Rpl12 Rpl39 Rps10 Rps15 Rps3a Rps6 Rpsa Rraga Rras2 RT1-Da S100a10
S100a16 Sae1 Sccpdh Sdhb Sec11a Selenop Selenow Serpina10 Serpina3c Serpina3m Serpinb9 Sert1 Sh3bgr Skap2 Slc16a3 Slc25a3 Slc31a2 Slc35e3 Slc40a1 Smad5 Sms Snw1 Sod1 Sorbs2 Sox4
Sparc Spp2 Sptbn1 Srd5a1 Stmp1 Suclg1 Sult1a1 Tacr1 Tagln Tagln2 Tbca Tceal9 Tcp1 Tes Tgm2 Tle5 Tln1 Tm4sf4 Tmem205 Tmem223 Tmem43 Tmem50a Tnfrsf12a Tpm4 Trak2
Trappc1 Trim27 Trim28 Tsc22d1 Tspan3 Tspan31 Ttyh3 Tuba1b Tubb4b Tubb5 Txn1 UGT1A6 Usp14 Usp5 Vmp1 Vps9d1 Vtn Wdr1 Wdr83os Wfdc2 Xpo7 Ybx3 Ywhah Zeb1 Zfp36l1
Zwint

Gene set: Cytochalasin B-167 uM in DMSO-Rat-Primary rat hepatocytes-1d
